# ETS2 (DataSet_01_149)

Organism: Homo sapiens
Source: KnockTF
Method: differential expression after knockdown or knockout of a transcription factor or cofactor; direction is not given

Most changed genes, in the source's order (500):
RAB3B ETS2 CHST4 TNS4 TMPRSS2 NCF2 PGM2L1 CXCL10 HMOX1 ACY1 HSPA13 SENP2 SERPINB5 CALB1 SPDEF RDX APRT SERPINE1 SH3D19 RASSF3 HELZ APPBP2 SEMA7A CAP2 F13A1
IFT52 NAALADL2 ST3GAL1 SLC28A3 DHX40 GPAT3 WDFY1 ANTXR2 ELOVL1 ARHGAP18 CAVIN1 AQP4 GEMIN5 LCP1 LYPLA1 TTPAL C1QTNF6 B3GALT5 ERLIN2 SERPINB7 AP1M2 RFFL IL6ST SEC61A2 SLC4A4
MPZL3 ZBED2 CALB2 TMEM184C FGF1 PLSCR4 AOX1 HDIP1 ARHGEF38 GPC4 GRHL3 PTPN22 CYFIP2 AMPD3 AIRIM SMAP2 CD274 BDKRB1 FGFBP1 KPNA5 PPP2R1B SEPTIN10 NAV3 RAB8B EPB41L4B
CLIC4 NEK7 RNF38 CYP2B6 SNAI2 IL1RAP HIPK3 STRADB IL6 SLC39A10 MBNL3 HOOK1 RBMS1 NRP2 CDK6 SFXN1 CD44 ANKRD13A PPP6R3 WNT7B DPY19L1 HSD17B6 GPR180 PELI1 FAF1
TBC1D19 FBXL12 TGM4 FBXL20 CYP1B1 TNFRSF10A ERO1A LAMC1 ENTPD7 EVI2B ALPP CP CDC50B AAK1 ISG20L2 FRMD6 MEIS2 LMLN RP2 KCTD21 EID1 SNORA62 PIP4P2 PARG CLMB
FGF9 ST3GAL5 CDK19 DCAF12 GBP1 MTMR6 ALPG ARL6 CMTM3 SREK1IP1 AHNAK BMP2K SCG5 MAB21L4 OPN3 RFX7 LIMK1 UBE2E3 GRPEL2 PEDS1 PIK3R3 RNF34 SPHK1 TCP11L2 FAM13A
SEMA4A ZEB1 FHIP2A THRB CARNMT1 MAPKAP1 PTPRJ IFT46 BMPR2 KCNAB2 IFIT2 ITGA6 PDGFA PTGER4 C17orf75 SPATA6 PTGS2 C2orf69 PAK2 ARNT NBEA IKZF2 RTL6 ARL15 FAT4
ITGA5 DTWD2 TAF9B GK VIM FCHO2 LOC100132356 TMEM45A TRIM2 PTPN14 ADAM19 CADM2 RASEF KRT81 CYP24A1 DYRK2 AASS HMMR KIAA0040 GOLT1B OTUD4 POLR3G KIFBP PDHB PLA2G4A
GPR183 SFTPB SLC37A3 ZCCHC24 TMC7 MDFIC CTNNAL1 CCN1 ANKIB1 CMKLR2 E2F7 PGBD2 RFX5 ACP2 SLC40A1 PACSIN2 APBB3 PRR15L MUC20 GNA14 LOC728323 MELTF BTBD3 GOLGA7 ATL1
RBMS3 PSKH1 POLR1F WSB1 GPR160 SFXN3 CACNA1D SCAMP1 CHCHD3 JPT2 ZNF699 PLEKHB2 NPR2 IPPK FMO5 FAM234B NSF SSBP2 KRT6A PHLPP2 THSD7A FAM151B MRPL35 TSPAN12 CASP7
MBNL1 MANEA GRAMD1C OXR1 KICS2 LPGAT1 PDGFD WASF3 KDELR3 ARB2A TBC1D13 RNMT HTR1D SRD5A1 NECTIN4 GPR137 IRF5 CRIM1 HPGD ZNF107 TMPRSS4 SLC16A9 SEMA4F RAB19 SLC5A3
EDEM3 PYGB TBC1D2B CARD11 OR2L8 TCAF2 FCF1 SEMA3E RAP1B ABCA1 LINC01559 PLK2 ERP27 FRK IDO1 NBPF22P CHRNB1 CD22 CDKL2 TLE4 GNPNAT1 CDC6 MAMLD1 GBA1LP DENR
TP63 TNFRSF10B SPSB1 RAD51 AXL TMEM70 KLF2 IFITM1 RFESD FSIP2 MLPH SNORD78 CXCL16 SP4 ING3 PDK3 C16orf89 FAM117B HACD1 SAR1B PDCD1LG2 GALNT5 PDGFC SNORD47 SNORD25
LATS1 DPPA3 RUNX2 SNORD44 MMP13 NEDD9 PSORS1C1 GJB3 B4GALNT3 RELL1 ZDHHC24 NF1 CHMP1B PLAGL2 ORM2 STK38L DPYSL3 OTUD6B GNE CCDC68 LANCL1 TBC1D5 CXCL2 PLEKHG1 RFX3
RAB25 ZNF70 CABLES2 SMTN YWHAH TMED5 CFL2 NOVA1 WSB2 H1-10 AADAT SLC46A3 ARHGEF26 KRT10-AS1 MRPS28 GCLM NT5E GLCE ANKRA2 PEX19 NAPG ITGB6 SLC34A2 PSAT1 SHB
HLA-DMA G0S2 OXSR1 ANXA5 APBB2 AKAP6 MUC4 DUSP1 C8orf33 PFKFB3 TTC7A AK4 AKR1C3 SFN CUTC SEZ6L CFH TNFRSF12A MRPL10 QTMAN KIF21A LMO3 RNF144B RAB31 MTAP
CDK2 APOBEC1 RALGAPA2 TMEM65 HS6ST2 RGL1 BUB1B MBD5 LRIG1 PLOD3 VGLL1 MBL2 ADCK1 GALNT3 ITGB2 ARFIP1 SAMD9 PAGE2B TRIB2 PCGF3 CD2AP RSBN1 SNORD59B STIMATE-MUSTN1 ZBTB20
RHOBTB3 MRPL40 HLA-DOB CGN RHOD RCHY1 DHRS9 VPS26C GPR87 AMD1 TMEM25 C15orf61 SH3YL1 KLHL24 C4orf33 CXCL11 GRHL2 EML4 ZC3H6 KLF6 H2BC11 RABGEF1 OR51E1 ZFHX3 MOCOS
SYT1 TMEM88 FCGR2A MIR186 YPEL3 TFPI CCDC112 OR2H2 MTF1 RNF141 RASGRP4 IFIH1 MAPRE1 SMARCA5 AVL9 SRR ZNF92 NR4A2 ZCCHC10 ARRDC4 KLHL11 EHBP1 PAQR3 PTGES SALL2
PNLIPRP2 MICAL2 LIMD1 CCDC80 HBEGF NFE2L3 FIGNL1 DUSP4 GNPDA1 RAP1A RUFY2 AEBP2 KLF12 SNAP23 ARMC7 FAM171B VIPR1 MITF SGMS2 UFSP2 ATF6B ZNF432 ZSCAN5B TPRG1L TXNDC12
